Organism: Homo sapiens
Source: Enrichr library Sciplex Drug Perturbation Signatures 2025
Set type: genes differentially expressed after treatment with a drug or compound
Resource: https://jaspar.elixir.no/

Up-regulated or higher (499):
CERT1, ANXA2, PDCD5, CPLX2, ARID1B, TLN1, TRAP1, ARHGAP18, TBC1D4, UBR5, DTL, HIF1A, KRT81, NSD3, ATP1B1, MYL6, FCHSD2, FOXRED2, UGDH, H2AZ2, ANP32A, SAMD4B, RBM26, RAB33B, GALNT1,
WDR62, ACTG1, GGA2, MALT1, ABCC1, ANKLE2, UBE2E2, MICAL3, DGKG, RSL1D1, BTBD2, RRAS2, ANKRD17, PRDX5, AFG2A, CMIP, HSP90AA1, SLIT3, CNNM3, ZFHX3, KRT7, RPL37A, TPX2, TIMELESS, AGFG1,
ST3GAL5, UQCRQ, TMCC1, YWHAE, CAMK2G, ASAP2, DIP2B, CLEC16A, TAF3, RAD51, NUCB1, RALGPS2, PKM, SPTBN1, HSPA8, KRT18, GNAQ, ALKBH5, SEC11A, GSTP1, SNRPA, FOXK2, PRRC2C, PSMA5, LIMS1,
NAP1L1, GALNT2, PDXK, ANKRD11, PIK3C2A, GOT2, COL18A1, TTC39C, NME1, UBC, MAP7, PABPC1, DLG5, GPX2, ASAP1, TUBA1C, HEXA, RIC8B, CIP2A, PPP3CA, PTPN21, JAK1, HDAC8, FARP2, AKR1B10,
COP1, MRPL13, TGFBRAP1, SLC22A3, JARID2, CIZ1, LRP12, PDE3A, MED14, TNS3, RPRD1A, PKP4, ZNF592, DYNC1LI2, TASP1, DNAH14, MOV10, SF3B3, FAM168A, CACNA2D1, IPO11, MRPL12, TBCB, SMCHD1, S100A4,
PDCD11, PPP6R3, RAP1GDS1, DOCK10, TNKS2, DBF4, NR2F6, TLK1, SCLT1, ZC3H7A, RAD18, KPNB1, ITGB5, ATG12, TOMM20, ZNF518A, MGST1, MYO1B, CEP128, PLPP1, FBXO17, TFRC, INTS2, HARS1, FBXO46,
PPP1R8, TSEN54, EIF5B, ITM2B, CLSPN, DENND4C, TUBB, FGD6, PREPL, RPL7, AGPAT1, SNX13, RPL15, INVS, DDX10, FADS2, SEPTIN9, SASS6, PAICS, RTRAF, GNB1, AGO3, PCSK6, CCT3, SSRP1,
HACD3, NCAPG2, USP48, SLC30A9, ZFYVE16, TUFM, WDR59, UHMK1, AGO2, GCLM, ARHGAP11B, FAM13B, LAPTM4B, MAML2, RPL27, BLTP3A, ANXA1, MYOF, RPL27A, ZFR, RPN1, ALDH1A1, SPATS2L, EIF3H, COPS9,
ZBTB20, TMBIM6, IPO5, STARD9, VPS51, HJURP, TMPO, ADNP, SESTD1, WWC2, CYRIB, SH3PXD2B, DOCK3, ATP6V0E1, MAP4K3, CD320, BRIP1, PLXNA2, IMMP2L, ELF2, GRAMD1B, RPL37, COBL, TOP6BL, CLTB,
CLTCL1, PTGS2, UBTF, ITPRIP, CUL3, JADE2, ID1, ARFIP1, EP400, PARD3, ZFP36L1, AUH, IRF2BP2, FBXO11, POC1B, PNISR, KDELR2, ANKMY1, NUSAP1, GPR39, PTPRJ, PFDN5, SPATS2, STARD3, IGFBP4,
NFIB, ZCCHC7, DHCR7, PTPN4, TXNDC12, GTF2I, UBXN7, FAM222B, LAMTOR4, SLC7A11, IL13RA1, PDE8A, EVL, HEATR1, TP63, FLNA, IQCB1, CBFA2T2, CYBA, CADM2, SCARB1, SMIM44, ALDH3A1, CASP8AP2, TNFRSF1A,
FANCM, SLC12A2, RCOR1, EMC10, TKT, GRB2, U2SURP, TONSL, NRG1, EEF1D, PRKDC, RNF111, SYNRG, TASOR2, NUDCD3, TAGLN2, ASPH, EIF4G3, EMSY, PGK1, PON2, MKI67, EREG, PRRC2B, CBX3,
DYRK1A, MUSK, ARL4C, RNASE3, MRPL20, NAMPT, IGSF11, CUL4A, PYGB, PLCE1, SLC25A5, SLC39A7, CENPE, RBMX, CHCHD3, DCBLD2, AGO1, RRP7A, R3HDM1, WDR43, TRAM1, GAPDH, CLIP2, NFATC3, GOLM2,
SH3PXD2A, PUS7, NR6A1, SEC31A, FNBP1L, GPAT3, PCLAF, CACNG8, GPHN, TIMM50, STIL, CDC37, TNPO3, PFKP, UBE2D3, LASP1, SLC25A13, CELF1, NRCAM, NDUFAF8, GLRX3, AKR1B1, SLC35F3, OLA1, TLE1,
TNPO2, EEF2, USP5, PNN, AKAP10, CD151, URB2, TXN2, PTPRG, TAF15, ADAR, PRR11, MDH2, BMP6, SRR, TMTC2, PRKD1, ZNHIT6, NCOA3, KIF4A, PTGR1, PES1, CAMK2D, NCAPD2, TTC1,
MACF1, NSD2, FBXO36, CLPTM1, MED13L, POLR1A, MON2, BUB1B, MYO10, WASHC2C, KIRREL3, SRRM2, BID, NEBL, CTDSPL2, POLE, GFOD1, UBXN4, DARS1, TRRAP, ZNHIT1, ZGRF1, POLA1, TXNRD1, IDI1,
CADM1, GSE1, TMEM143, RAD51B, PRELID2, ACTR3, VTI1A, KDELR1, MAN2B1, BPTF, ELMO1, NCLN, URB1, PDE4D, LIMCH1, IGF2BP1, TBCK, WDR12, ARHGAP29, GNAI1, MGLL, NFKBIB, MOSMO, SCFD2, SNX17,
APRT, KIF23, RPSA, TOP2A, WDR27, TMPRSS4, GPC6, GNPDA1, SLC30A6, PCM1, VGLL4, ARHGAP17, DLGAP5, CENPF, TEAD1, TMEM120B, KANSL3, CENPA, CHD3, AFF4, ZNRF3, CENPP, RFX7, TAF1B, TCF12,
GSK3A, EIF4G1, ROBO1, NCKAP1, CANX, POLK, ZNF277, AUP1, RAD21, RNGTT, UBE2D2, LRRFIP1, GIGYF2, SNRPD2, TCF7L2, RAB10, MAP4, ERBIN, MGA, ANKRD27, SKIC3, BCAP31, NIPBL, RAD23B, NFIA,
KIF1B, GSPT1, TRIP12, DNA2, AKR1C1, KIAA1958, DIS3L2, DMTF1, PRSS3, SDHC, THUMPD3, ABL1, ACTN4, CCDC47, CSE1L, OSGIN2, LARP4, CUEDC1, RSRC1, CXXC1, KIF20B, ARK2N, ANKRD13C, FAM81A

Down-regulated or lower (500):
ALDH2, DOCK7, EAPP, SLC23A1, MTCH2, SMIM14, BTBD9, CPPED1, FAM107B, CYSTM1, FNDC3B, RPS6, HMGCS1, RPL28, P4HB, LPCAT3, YME1L1, HCFC1, ZNF652, NUAK1, GOLGA2, HGSNAT, CSNK1A1, DLGAP4, TFCP2,
ZFP64, TNRC6B, SFXN5, ITGB4, CACNA1D, FNDC3A, RICTOR, VPS41, C5, TUBB6, N4BP2L2, HSDL2, NKTR, PTPN12, LRP5, APTX, UTP14A, KLHL5, KANSL1, KDM5B, KLF13, CAPN2, TRIM24, RNF213, THADA,
SOS1, NCOA7, ATXN2, KIAA0319L, ARHGAP5, VPS13C, SEMA4B, DOCK5, ZFP36L2, OSBPL10, ZSWIM6, TPCN1, TSG101, LMNA, PCED1B, COQ8B, SETDB1, TTC39B, GNPTAB, BCL2L1, FHIT, CAMK1D, UBE2Z, TPM4, NR4A2,
TAX1BP1, RSF1, RNF216, EPHX1, WDR44, RPS8, FBXL20, NCAPG, PHACTR4, DCDC2, AVPI1, TXNDC11, RPS6KA3, HIP1, NFE2L2, HNRNPUL1, GFOD2, BCL9L, FBXO28, ADCY9, STX8, SNAP25, EIF1, ECI1, SSH2,
PPP4R1, DNAAF9, BIRC6, BMPR1B, PMEPA1, RAB1A, ERC1, TCF25, SLTM, MTDH, LPP, RABGAP1L, DDX50, ENAH, DHDDS, ADGRA3, PIR, RPS9, FGFR1, EML4, SHLD2, TMSB4X, TTC7A, ASCC3, PAPPA,
UBE2H, HSP90B1, TM9SF3, ERRFI1, CHPT1, ATP5MC2, HECTD1, TRIO, THSD7A, UBASH3B, EIF2S2, UGGT1, ABL2, TNIP1, PPIB, NR1D2, USP34, PTGES3, ATP13A3, FOXP1, FYCO1, ARHGEF12, ANKH, STRN3, RPS7,
IGBP1, TGFBR2, ZMAT4, FRMD3, MBTD1, TBC1D22A, SMARCA1, PIGF, TRIP11, MARCHF7, MYO1E, SKIL, RSBN1L, RBM3, TJP1, RPL13A, RPL8, PPP1R21, AHCYL2, PRPF40B, AXL, SRPK1, XIAP, ARHGEF3, MYH9,
LRMDA, TNPO1, ENSA, ALCAM, CHD1, SPICE1, TRIM9, MAP3K2, SRBD1, CREB1, TNRC6A, GAPVD1, DUSP4, MYADM, PCDH9, TBX18, WWC1, MTOR, GALNT11, DPYD, PRKCSH, NCOR1, HSPG2, SLC9A7, CCDC6,
RRBP1, KMT2E, MKLN1, ZNF33A, PLEKHA5, CPLANE1, VMP1, MAPK6, IL6ST, SIPA1L1, SCAF11, TMEM65, ATP5F1E, TFG, INPP4B, TNFSF15, RPS27, COPA, FOCAD, KIF3B, ANXA4, ANAPC5, ATP8B1, SGMS1, ZNF207,
MTUS1, RBM39, RSPO3, HNRNPM, PGM2L1, ENOSF1, MACROD1, MCU, ARHGAP10, FOXN3, HNRNPU, ITGAV, MSN, LYN, TPM1, PTK2, USP32, PM20D1, RCOR3, HM13, RALGAPA1, PAN3, GDA, PBX1, CLASP1,
EXT1, TNFRSF10D, PPP2R2A, PITPNA, ITFG1, EFNA5, MLPH, CEP170, NT5C2, FMNL2, RPS5, PDIA4, NMT1, VCAN, RPS11, YWHAQ, RPS3, PLD5, CSNK1D, PDCD4, PTP4A2, CA12, GSR, ERC2, DNAJC2,
ANKAR, NLN, KPNA4, SLC25A21, NCOA2, SND1, ZNF618, TLN2, TM4SF1, SNX8, TLK2, CARMIL1, EIF3A, SCN8A, SH3RF2, BICC1, AARS1, DENND5B, EIF3K, STK24, CUX1, EPN2, HELZ, MUC5AC, STRN,
FRAS1, RCAN3, PDIA3, FAM177A1, ELK4, MUC5B, FAT1, TMOD3, LLGL2, ATP9B, ATP2B1, MASTL, LSM12, TRPM7, GTF2IRD2B, PRKRA, COQ10B, RHOF, PHF20L1, CSNK2A2, RAP1B, TENT2, MLEC, TMSB10, TRAPPC9,
SERPINA2, BIN3, SUPT16H, PLEKHH2, RALGAPA2, DYNC1LI1, PEX14, CREB3L2, COMMD10, AGAP1, GMDS, ATP1B3, PSD3, AGR2, RAPH1, PTBP3, CABIN1, RBM23, SIK3, EPS8, ABCC3, POLR2A, FGG, RAB7A, BTN3A3,
NTN4, COL4A5, UNC13B, TBC1D8, CREBBP, UBE3C, ATG10, MDN1, KCMF1, SPIDR, CFH, CLTC, MORF4L1, MFF, BRD4, COX6A1, ACOT9, DHRS3, SLC7A5, ARTN, PICALM, ANXA13, COG7, BRAF, HDLBP,
RNF34, DNPEP, DDB2, CD44, PPP1R12B, GPCPD1, AUTS2, RGS3, TEX2, NOSTRIN, CHKA, TDRD3, IDH1, GTF2E2, YY1, ELF3, BCAS3, TFPI, PPP2R5C, ATP2A2, USP9X, LHFPL2, NFAT5, TENT4B, GPRC5A,
EMC7, SKA2, EIF2AK1, CKAP4, SOX4, HSPA9, SYNE2, SMOC1, ITSN1, TMC5, RPLP0, RHPN2, RABEP1, RNF38, BICD1, CFLAR, GOLGA4, UBE2V2, FGB, SMAD2, RBM14-RBM4, IMMT, ST6GAL2, PATJ, AKAP13,
CTBP2, MPP2, NFX1, ZC3H3, UEVLD, ALDH3A2, RARS1, SQSTM1, SOCS5, MLLT10, B4GALT1, PDE10A, WWTR1, RPAP2, MZF1, PNPT1, TTC28, CNTNAP3B, BLVRB, COL4A3, TAOK3, PCCA, TNRC18, RPL18, PIAS1,
TMEM192, RHBDF2, AKAP12, DIP2C, RPS16, TMED10, PALLD, CDC42BPA, MLXIP, KLF3, DYNC1H1, AKAP9, SENP6, GCC2, TACC2, AHNAK2, RBPMS, PROC, OTUD5, GRAMD1A, GFPT1, CNTN1, XRCC5, CAPRIN1, LARP1B,
ZNF292, SERINC5, JMJD1C, GLIS3, MBNL1, NR4A1, FAM120A, SCYL2, CCDC138, RBM47, DPP8, NR3C1, AVL9, IGF1R, MAP3K20, MEGF8, BRD3, MACROD2, G3BP2, CCNT1, PFKFB3, SEPTIN6, DCAF1, DENND1A, NINL

Gene set: A549 TGX-221 10NM 24H
